CRCGN014_HEPG2_24H:G22
Homo sapiens, Harmonizome dataset Carcinogenome Chemical Perturbation Carcinogenicity Signatures

edaravone 40.2 um perturbation at 24 h in HEPG2 (Carcinogenome)

Set type: small molecule perturbation
Association: gene-small molecule perturbation associations by differential expression of gene following small molecule perturbation
Measurement: gene expression by L1000 assay

Increased expression (27):
PPARG, CXCR4, MAP7, CIAO3, CCNA1, ZNF589, UBQLN2, PLS1, HERC6, MAPKAPK5, GPER1, DYRK3, NPDC1, PLSCR1, ADRB2, AMDHD2, CCNF, IDE, ZFP36, BPHL, KLHL21, CEBPD, RRAGA, ATP11B, GNAI1,
TPD52L2, CYCS

Decreased expression (33):
PCNA, HACD3, MAPK13, C2CD5, CDKN1B, SPAG4, CD320, ST6GALNAC2, TLCD3A, CNDP2, TRIB3, SLC7A5, DUSP6, VDAC1, ITFG1, HYOU1, CDC20, CHMP4B, UBE3C, LDHD, CCNB1, ITGAE, NGRN, FASTKD5, COG7,
RBM15B, ICAM3, PDZD2, RRP12, RPS5, HEATR1, GNAS, CD58
